Organism: Homo sapiens
Source: Harmonizome dataset LINCS L1000 CMAP Signatures of Differentially Expressed Genes for Small Molecules
Set type: small molecule perturbation
Association: gene-small molecule associations by differential expression of gene following small molecule perturbation
Measurement: gene expression by L1000 assay

Increased expression (104):
- CD55 (CD55 molecule (Cromer blood group))
- PSAT1 (phosphoserine aminotransferase 1)
- WDR45 (WD repeat domain 45)
- MAGEA1 (MAGE family member A1)
- STC2 (stanniocalcin 2)
- XPOT (exportin for tRNA)
- XBP1 (X-box binding protein 1)
- TRIB3 (tribbles pseudokinase 3)
- INSIG1 (insulin induced gene 1)
- TNFAIP3 (TNF alpha induced protein 3)
- MOCOS (molybdenum cofactor sulfurase)
- CXCL1 (C-X-C motif chemokine ligand 1)
- SSX1 (SSX family member 1)
- CEBPG (CCAAT enhancer binding protein gamma)
- DUSP5 (dual specificity phosphatase 5)
- SQSTM1 (sequestosome 1)
- NFIL3 (nuclear factor, interleukin 3 regulated)
- MAGEA6 (MAGE family member A6)
- CTH (cystathionine gamma-lyase)
- AKAP12 (A-kinase anchoring protein 12)
- DHRS2 (dehydrogenase/reductase 2)
- PHLDA1 (pleckstrin homology like domain family A member 1)
- PHLDA2 (pleckstrin homology like domain family A member 2)
- INHBE (inhibin subunit beta E)
- UAP1 (UDP-N-acetylglucosamine pyrophosphorylase 1)
- BTG1 (BTG anti-proliferation factor 1)
- GOLGA4 (golgin A4)
- AARS1 (alanyl-tRNA synthetase 1)
- DDIT4 (DNA damage inducible transcript 4)
- TGIF1 (TGFB induced factor homeobox 1)
- HERPUD1 (homocysteine inducible ER protein with ubiquitin like domain 1)
- NUPR1 (nuclear protein 1, transcriptional regulator)
- PHGDH (phosphoglycerate dehydrogenase)
- SNHG32 (small nucleolar RNA host gene 32)
- KRT18 (keratin 18)
- ATF4 (activating transcription factor 4)
- BIRC3 (baculoviral IAP repeat containing 3)
- RBCK1 (RANBP2-type and C3HC4-type zinc finger containing 1)
- ARMCX3 (armadillo repeat containing X-linked 3)
- GAGE3
- MT1X (metallothionein 1X)
- SEC24D (SEC24 homolog D, COPII component)
- TPD52L1 (TPD52 like 1)
- ASS1 (argininosuccinate synthase 1)
- SAT1 (spermidine/spermine N1-acetyltransferase 1)
- AGA (aspartylglucosaminidase)
- FADS1 (fatty acid desaturase 1)
- SHMT2 (serine hydroxymethyltransferase 2)
- MAGEA3 (MAGE family member A3)
- TXNIP (thioredoxin interacting protein)
- MAGEA5P (MAGE family member A5, pseudogene)
- GRB10 (growth factor receptor bound protein 10)
- ANXA1 (annexin A1)
- ATF3 (activating transcription factor 3)
- TSC22D1 (TSC22 domain family member 1)
- GADD45A (growth arrest and DNA damage inducible alpha)
- UPP1 (uridine phosphorylase 1)
- FHL2 (four and a half LIM domains 2)
- STEAP1 (STEAP family member 1)
- XIST (X inactive specific transcript)
- LIF (LIF interleukin 6 family cytokine)
- RNMT (RNA guanine-7 methyltransferase)
- TFF3 (trefoil factor 3)
- GARS1 (glycyl-tRNA synthetase 1)
- FBXO11 (F-box protein 11)
- MAGEA12 (MAGE family member A12)
- MARS1 (methionyl-tRNA synthetase 1)
- CIB1 (calcium and integrin binding 1)
- RHOB (ras homolog family member B)
- CXCL3 (C-X-C motif chemokine ligand 3)
- SLC7A11 (solute carrier family 7 member 11)
- LCN2 (lipocalin 2)
- GFPT1 (glutamine--fructose-6-phosphate transaminase 1)
- CHIC2 (cysteine rich hydrophobic domain 2)
- COL6A2 (collagen type VI alpha 2 chain)
- CCL20 (C-C motif chemokine ligand 20)
- TSC22D3 (TSC22 domain family member 3)
- SLC19A2 (solute carrier family 19 member 2)
- EEF1A2 (eukaryotic translation elongation factor 1 alpha 2)
- DNAJB9 (DnaJ heat shock protein family (Hsp40) member B9)
- IL6 (interleukin 6)
- ASNS (asparagine synthetase (glutamine-hydrolyzing))
- CHAC1 (ChaC glutathione specific gamma-glutamylcyclotransferase 1)
- CXCL8 (C-X-C motif chemokine ligand 8)
- IGLV2-23 (immunoglobulin lambda variable 2-23)
- PCK2 (phosphoenolpyruvate carboxykinase 2, mitochondrial)
- KLF4 (KLF transcription factor 4)
- PMAIP1 (phorbol-12-myristate-13-acetate-induced protein 1)
- MLPH (melanophilin)
- CARS1 (cysteinyl-tRNA synthetase 1)
- MAFF (MAF bZIP transcription factor F)
- EPRS1 (glutamyl-prolyl-tRNA synthetase 1)
- FYN (FYN proto-oncogene, Src family tyrosine kinase)
- KLHL24 (kelch like family member 24)
- ISG20 (interferon stimulated exonuclease gene 20)
- DDIT3 (DNA damage inducible transcript 3)
- HMOX1 (heme oxygenase 1)
- VEGFA (vascular endothelial growth factor A)
- SARS1 (seryl-tRNA synthetase 1)
- PYCR1 (pyrroline-5-carboxylate reductase 1)
- 1060P11.3
- KDELR3 (KDEL endoplasmic reticulum protein retention receptor 3)
- CREM (cAMP responsive element modulator)
- ARHGEF2 (Rho/Rac guanine nucleotide exchange factor 2)

Decreased expression (59):
- CTSZ (cathepsin Z)
- PTPRN2 (protein tyrosine phosphatase receptor type N2)
- CD24 (CD24 molecule)
- PPP1R3C (protein phosphatase 1 regulatory subunit 3C)
- TGFBR2 (transforming growth factor beta receptor 2)
- SOX9 (SRY-box transcription factor 9)
- BBOX1 (gamma-butyrobetaine hydroxylase 1)
- HAT1 (histone acetyltransferase 1)
- PIN1 (peptidylprolyl cis/trans isomerase, NIMA-interacting 1)
- FBXL12 (F-box and leucine rich repeat protein 12)
- SAC3D1 (SAC3 domain containing 1)
- HPGD (15-hydroxyprostaglandin dehydrogenase)
- MAP7 (microtubule associated protein 7)
- MDFIC (MyoD family inhibitor domain containing)
- LRRN3 (leucine rich repeat neuronal 3)
- SDC2 (syndecan 2)
- HLA-DQB1 (major histocompatibility complex, class II, DQ beta 1)
- CCL4 (C-C motif chemokine ligand 4)
- FGFR3 (fibroblast growth factor receptor 3)
- KANK1 (KN motif and ankyrin repeat domains 1)
- IGHMBP2 (immunoglobulin mu DNA binding protein 2)
- CA2 (carbonic anhydrase 2)
- PECAM1 (platelet and endothelial cell adhesion molecule 1)
- MAFB (MAF bZIP transcription factor B)
- CXCL14 (C-X-C motif chemokine ligand 14)
- CSRP2 (cysteine and glycine rich protein 2)
- POLE2 (DNA polymerase epsilon 2, accessory subunit)
- EPHA3 (EPH receptor A3)
- AGPAT5 (1-acylglycerol-3-phosphate O-acyltransferase 5)
- FZD5 (frizzled class receptor 5)
- DPP4 (dipeptidyl peptidase 4)
- UNG (uracil DNA glycosylase)
- AKR1C1 (aldo-keto reductase family 1 member C1)
- PER3 (period circadian regulator 3)
- ZNF512B (zinc finger protein 512B)
- UCHL1 (ubiquitin C-terminal hydrolase L1)
- IFRD2 (interferon related developmental regulator 2)
- UBE2N (ubiquitin conjugating enzyme E2 N)
- ICMT (isoprenylcysteine carboxyl methyltransferase)
- POSTN (periostin)
- EFEMP1 (EGF-like fibulin extracellular matrix protein 1)
- S100A9 (S100 calcium binding protein A9)
- CEACAM1 (CEA cell adhesion molecule 1)
- TUBA4A (tubulin alpha 4a)
- ABCF1 (ATP binding cassette subfamily F member 1)
- TCF4 (transcription factor 4)
- HNRNPA3 (heterogeneous nuclear ribonucleoprotein A3)
- KRT16 (keratin 16)
- PLBD1 (phospholipase B domain containing 1)
- SLC16A1 (solute carrier family 16 member 1)
- ID3 (inhibitor of DNA binding 3)
- NETO2 (neuropilin and tolloid like 2)
- CERK (ceramide kinase)
- GJA1 (gap junction protein alpha 1)
- CDC42 (cell division cycle 42)
- STOM (stomatin)
- FLRT2 (fibronectin leucine rich transmembrane protein 2)
- HLA-DQA1 (major histocompatibility complex, class II, DQ alpha 1)
- CANT1 (calcium activated nucleotidase 1)

Gene list: BRD-A08003242_RHODOMYRTOXIN B_A375_6.0_h_10.0_um
